BF-41-MV83_0.1uM
Homo sapiens, Harmonizome dataset NIBR DRUG-seq U2OS MoA Box Gene Expression Profiles

Dose=0.1uM, Edaravone (Novartis, 4021)

Link: https://pubchem.ncbi.nlm.nih.gov/compound/4021
Set type: drug perturbation
Association: gene-drug perturbation associations by differential expression of gene following drug perturbation
Measurement: gene expression by RNA-seq

Increased expression (23):
- RPL35 (ribosomal protein L35)
- UQCR10 (ubiquinol-cytochrome c reductase, complex III subunit X)
- C19orf33 (chromosome 19 open reading frame 33)
- COX6A1 (cytochrome c oxidase subunit 6A1)
- RPLP2 (ribosomal protein lateral stalk subunit P2)
- RPL36 (ribosomal protein L36)
- RPS21 (ribosomal protein S21)
- HSPB1 (heat shock protein family B (small) member 1)
- ELOB (elongin B)
- RPL18A (ribosomal protein L18a)
- NDUFS8 (NADH:ubiquinone oxidoreductase core subunit S8)
- RPS18 (ribosomal protein S18)
- RPL27 (ribosomal protein L27)
- SPCS1 (signal peptidase complex subunit 1)
- RPS19 (ribosomal protein S19)
- TRIM28 (tripartite motif containing 28)
- BLVRB (biliverdin reductase B)
- RPLP1 (ribosomal protein lateral stalk subunit P1)
- SNRNP70 (small nuclear ribonucleoprotein U1 subunit 70)
- CDC20 (cell division cycle 20)
- TIMM8B (translocase of inner mitochondrial membrane 8 homolog B)
- TUBB4B (tubulin beta 4B class IVb)
- HNRNPDL (heterogeneous nuclear ribonucleoprotein D like)

Decreased expression (2):
YBX2 SAFB
